Silenced gene: ATP11B
Species: Homo sapiens
Database: CM4AI KOLF21J CRISPRi Gene Perturbation Atlas, Harmonizome

Up-regulated genes (251):
ABHD6 ACP4 ADAMTSL3 ADCY4 ADRA2A AGR2 ALOXE3 AMBP ANAPC2 ANXA2R AOC3 APOH ARHGDIB ARRDC3 ASB14 ASB15 ATAD2B BSND BTNL3 C1orf185 C22orf42 C2orf78 C3orf62 C5AR1 C6orf62
CABCOCO1 CACNA1E CALHM1 CAPN7 CATSPERQ CCER2 CCN3 CD160 CD164L2 CD19 CD200R1 CETP CHN1 CHRNA6 CHST5 CHTF8 CLCNKA CLDN22 CLEC17A CLEC19A CLEC4F CLIP4 CLTRN COL20A1 COMP
COPZ2 COX16 CRH CTRB2 CTXN2 CX3CL1 CXCL13 CYP2A6 CYP3A7 DAPL1 DAW1 DCDC2B DDX23 DHRS9 DNASE1 DNASE2B DUXB EDAR EFNB3 EIF3CL EPHA2 FAAH FAM186A FAM221B FCGR2A
FOLR1 GABRA1 GABRE GFI1B GH1 GHRH GPR12 GPR37L1 GPR75 GPRASP3 GPRC6A GSTK1 GSTT2 GYPB H1-2 HACL1 HBA1 HBB HCRTR1 HES3 HES4 HNRNPA3 HSD3B7 HSF2 HSPB9
HTR4 IBTK IER3IP1 IFNK IFT22 IL31RA INAFM1 ITGB2 ITIH6 KCNA7 KCND1 KCNG4 KCNJ1 KLF4 KLHDC7A KLHL1 KMT2B KPNA7 KRABD2 LAIR1 LIG1 LIMA1 LMOD2 LMOD3 LRRC1
LRRC9 LRRD1 LTF LY6G6C MAFG MANBA MAP1LC3C MORF4L2 MS4A3 MUC22 MUCL3 MYADML2 MYO1A NAALAD2 NEK2 NFAM1 NIM1K NOD2 NPAS2 NR2F2 NTRK1 NTRK2 NUB1 NUDT7 NYAP2
OPRK1 OR13A1 OR14A16 OR56B2 OTP PCDHB1 PCDHB10 PCDHGA9 PCDHGB6 PCDHGB7 PDCD1 PDE10A PF4 PGBD4 PGR PHEX PITX3 PLEKHB2 PPP1R14C PRH1 PRR14 PRSS22 PRSS51 PSTPIP1 PTGDS
PTGER2 RAB24 RAD18 RANBP3L RELL2 RFPL3 RHO RHOJ RNASE1 RNF39 RPIA RPL7L1 RSAD2 RSPO1 S100Z SAMD15 SBDS SCEL SCRT2 SDR42E2 SEMA3G SFTPD SLC10A6 SLC22A6 SLC25A34
SLC39A12 SLC4A2 SLC7A9 SNAP91 SNU13 SNUPN SPACA5 SPATA31H1 SPINK4 SPTBN5 SSTR4 STARD3NL SYT2 TAC4 TAS2R1 TBC1D3I TBX10 TBX20 TBXT TFAP2C THPO THSD8 TMEM100 TMEM132E TMEM271
TMEM275 TMIE TMPRSS11D TPBG TPTE TREH TRIM17 TRMT6 TSSK4 TTC24 TTPA TUBA3D UBQLNL UPK3B USH1G USP22 UTP3 VCAN VMO1 WDR74 WNT16 ZCCHC18 ZNF257 ZNF285 ZNF593OS
ZSWIM2
